# LJP009 HEPG2 24H-KIN001-055-10

Organism: Homo sapiens
Source: Enrichr library LINCS L1000 Chem Pert
Set type: genes differentially expressed after treatment with a drug or compound
Resource: https://clue.io/

Up-regulated or higher (92):
- ADAM10 (ADAM metallopeptidase domain 10)
- LAPTM4B (lysosomal protein transmembrane 4 beta)
- SRGN (serglycin)
- SLC7A11 (solute carrier family 7 member 11)
- TCIM (transcriptional and immune response regulator)
- LXN (latexin)
- KYNU (kynureninase)
- G6PD (glucose-6-phosphate dehydrogenase)
- TRIM16 (tripartite motif containing 16)
- CXCL5 (C-X-C motif chemokine ligand 5)
- ME1 (malic enzyme 1)
- CBR1 (carbonyl reductase 1)
- CLC (Charcot-Leyden crystal galectin)
- GSTA4 (glutathione S-transferase alpha 4)
- GPRC5A (G protein-coupled receptor class C group 5 member A)
- NTS (neurotensin)
- HPGD (15-hydroxyprostaglandin dehydrogenase)
- MAST2 (microtubule associated serine/threonine kinase 2)
- KANK1 (KN motif and ankyrin repeat domains 1)
- TSKU (tsukushi, small leucine rich proteoglycan)
- PLAC8 (placenta associated 8)
- ELF3 (E74 like ETS transcription factor 3)
- FOLR1 (folate receptor alpha)
- PTX3 (pentraxin 3)
- RGCC (regulator of cell cycle)
- HTATIP2 (HIV-1 Tat interactive protein 2)
- GCLC (glutamate-cysteine ligase catalytic subunit)
- PGC (progastricsin)
- CYBA (cytochrome b-245 alpha chain)
- AKR1C2 (aldo-keto reductase family 1 member C2)
- ALDH3A1 (aldehyde dehydrogenase 3 family member A1)
- KRT13 (keratin 13)
- UGDH (UDP-glucose 6-dehydrogenase)
- SFN (stratifin)
- TIMP4 (TIMP metallopeptidase inhibitor 4)
- HERC5 (HECT and RLD domain containing E3 ubiquitin protein ligase 5)
- RGS1 (regulator of G protein signaling 1)
- NXT2 (nuclear transport factor 2 like export factor 2)
- CEACAM6 (CEA cell adhesion molecule 6)
- MMP7 (matrix metallopeptidase 7)
- TXNRD1 (thioredoxin reductase 1)
- AKR1C3 (aldo-keto reductase family 1 member C3)
- GPX2 (glutathione peroxidase 2)
- IL6R (interleukin 6 receptor)
- VLDLR (very low density lipoprotein receptor)
- CES1 (carboxylesterase 1)
- ABHD4 (abhydrolase domain containing 4, N-acyl phospholipase B)
- LOX (lysyl oxidase)
- SCGB1A1 (secretoglobin family 1A member 1)
- ARHGEF12 (Rho guanine nucleotide exchange factor 12)
- BCL2A1 (BCL2 related protein A1)
- ABCB6 (ATP binding cassette subfamily B member 6 (LAN blood group))
- PGD (phosphogluconate dehydrogenase)
- GCLM (glutamate-cysteine ligase modifier subunit)
- BAG2 (BAG cochaperone 2)
- POR (cytochrome p450 oxidoreductase)
- SPP1 (secreted phosphoprotein 1)
- LPL (lipoprotein lipase)
- CXCL8 (C-X-C motif chemokine ligand 8)
- CHMP1B (charged multivesicular body protein 1B)
- RPS5 (ribosomal protein S5)
- AKR1B1 (aldo-keto reductase family 1 member B)
- CTSL (cathepsin L)
- PIR (pirin)
- TIMM22 (translocase of inner mitochondrial membrane 22)
- BCAT1 (branched chain amino acid transaminase 1)
- OAT (ornithine aminotransferase)
- UCHL1 (ubiquitin C-terminal hydrolase L1)
- FAH (fumarylacetoacetate hydrolase)
- HMGA1 (high mobility group AT-hook 1)
- MEIS1 (Meis homeobox 1)
- CYP24A1 (cytochrome P450 family 24 subfamily A member 1)
- LAMP3 (lysosome associated membrane protein 3)
- LCN2 (lipocalin 2)
- NRIP1 (nuclear receptor interacting protein 1)
- CYP1A1 (cytochrome P450 family 1 subfamily A member 1)
- TALDO1 (transaldolase 1)
- RBP4 (retinol binding protein 4)
- PTER (phosphotriesterase related)
- AKR1B10 (aldo-keto reductase family 1 member B10)
- TM4SF1 (transmembrane 4 L six family member 1)
- NQO1 (NAD(P)H quinone dehydrogenase 1)
- HMOX1 (heme oxygenase 1)
- DKK1 (dickkopf Wnt signaling pathway inhibitor 1)
- SQSTM1 (sequestosome 1)
- FKBP11 (FKBP prolyl isomerase 11)
- SLC5A6 (solute carrier family 5 member 6)
- EIF4EBP1 (eukaryotic translation initiation factor 4E binding protein 1)
- LAMP5 (lysosome associated membrane protein 5)
- AKR1C1 (aldo-keto reductase family 1 member C1)
- TGM2 (transglutaminase 2)
- ADIPOQ (adiponectin, C1Q and collagen domain containing)

Down-regulated or lower (59):
- AMOTL2 (angiomotin like 2)
- ARG2 (arginase 2)
- BEX1 (brain expressed X-linked 1)
- BLNK (B cell linker)
- CCND2 (cyclin D2)
- CD24 (CD24 molecule)
- CD99 (CD99 molecule (Xg blood group))
- CEACAM7 (CEA cell adhesion molecule 7)
- CIRBP (cold inducible RNA binding protein)
- CISH (cytokine inducible SH2 containing protein)
- CMAHP (cytidine monophospho-N-acetylneuraminic acid hydroxylase, pseudogene)
- COL11A1 (collagen type XI alpha 1 chain)
- CRYBG1 (crystallin beta-gamma domain containing 1)
- CX3CR1 (C-X3-C motif chemokine receptor 1)
- CXCL12 (C-X-C motif chemokine ligand 12)
- DLK1 (delta like non-canonical Notch ligand 1)
- EREG (epiregulin)
- EXOSC4 (exosome component 4)
- FGL2 (fibrinogen like 2)
- GBP1 (guanylate binding protein 1)
- GRB14 (growth factor receptor bound protein 14)
- GZMK (granzyme K)
- HGF (hepatocyte growth factor)
- IGFBP7 (insulin like growth factor binding protein 7)
- IGL (immunoglobulin lambda locus)
- IPO13 (importin 13)
- JCHAIN (joining chain of multimeric IgA and IgM)
- KLK11 (kallikrein related peptidase 11)
- LEFTY1 (left-right determination factor 1)
- LGALS4 (galectin 4)
- MMP2 (matrix metallopeptidase 2)
- MS4A1 (membrane spanning 4-domains A1)
- NDRG1 (N-myc downstream regulated 1)
- NMU (neuromedin U)
- NPTX2 (neuronal pentraxin 2)
- OSBPL10 (oxysterol binding protein like 10)
- PDCD4 (programmed cell death 4)
- PLS3 (plastin 3)
- PLXNB2 (plexin B2)
- PRKACB (protein kinase cAMP-activated catalytic subunit beta)
- RGS5 (regulator of G protein signaling 5)
- SCGB1D2 (secretoglobin family 1D member 2)
- SDC4 (syndecan 4)
- SELENOP (selenoprotein P)
- SLC6A8 (solute carrier family 6 member 8)
- SNX7 (sorting nexin 7)
- TENT4A (terminal nucleotidyltransferase 4A)
- TFAP2B (transcription factor AP-2 beta)
- TFPI2 (tissue factor pathway inhibitor 2)
- THBS2 (thrombospondin 2)
- TMEM176B (transmembrane protein 176B)
- TOX3 (TOX high mobility group box family member 3)
- TXNIP (thioredoxin interacting protein)
- TXNL4B (thioredoxin like 4B)
- TYRP1 (tyrosinase related protein 1)
- VCAM1 (vascular cell adhesion molecule 1)
- XPO7 (exportin 7)
- ZBTB18 (zinc finger and BTB domain containing 18)
- ZNF395 (zinc finger protein 395)
